Organism: Homo sapiens
Source: CM4AI KOLF21J CRISPRi Gene Perturbation Atlas, Harmonizome

Up-regulated genes (218):
ABCG5, ACE2, ACKR5, ADAM29, ADAM8, AIRE, ALDH1L1, ANGPTL8, ANKRD30B, ANKRD33, ANXA13, ARHGEF10L, ARL14EPL, ASB10, ASB17, ASMT, ATP7B, BCAS1, BCL2L15, BDKRB1, BIRC3, BLOC1S6, BTK, C11orf87, C17orf78,
C20orf144, C7orf57, C8orf48, C9orf57, CACNG1, CAPRIN2, CASS4, CBFA2T3, CCDC89, CCDC9B, CCR9, CD163, CD1C, CDHR5, CELF6, CEP63, CFAP107, CFAP206, CHRDL2, CLDN11, CLDN16, CLEC20A, CLEC9A, CLIC5, CLIP4,
CLNK, CPA2, CPHXL2, CPNE2, CREB3, CRIP3, CST1, CST7, CYP2C8, CYP2E1, CYP3A43, DIAPH1, DNTT, DRP2, DYTN, ELP4, ERAP2, ESX1, EZHIP, FAM228A, FAM90A1, FBXO47, FGF7, FOXN4, FRG2C,
FUT1, GADL1, GALNS, GALNT15, GCNT3, GDF7, GGN, GJC2, GLIPR1L2, GOLGA6A, GPRASP3, GPX4, GSG1L2, GYS2, H3C3, HAL, HAPLN2, HERC1, HMGCLL1, HRH4, HTRA3, IL1B, JADE1, KCNJ16, KCTD9,
KDM3B, KISS1R, KRT16, LARS1, LCK, LCT, LGALS4, LMAN1L, LOC124902694, LPA, LPO, LRRC70, LRRC74B, LTB4R2, MAGIX, MILR1, MISP, MLN, MRPS7, MS4A15, MT1A, MUC13, MYH13, MYO15B, MYOD1,
NFILZ, NMB, NOX4, NPIPB8, NXN, OC90, OCM, OR10H5, OR11A1, OR2AT4, OR56B1, P2RX2, PCDHGA2, PCDHGB1, PCYT1B, PDSS1, PGA5, PGBDF, PGM5, PIK3R6, PLG, PLVAP, PNLIPRP3, POTEI, PRG2,
PRKAA1, PRR15L, PSEN2, PSMD5, PTGFR, PTGR2, PTGS1, PTK6, PWWP3A, PXN, RAB6D, RFX4, RGS11, RGS13, RLBP1, RNF31, RTL5, SACK1A, SCN2B, SERPIND1, SLC29A2, SLC2A5, SLC46A2, SLC6A12, SLC6A4,
SLC7A11, SLC7A4, SLC7A8, SLC9A4, SMIM35, SMIM5, SNRPG, SP140, SPAG8, SPDYE17, SPI1, SPMIP11, SPMIP3, STX11, SYCP1, TAS1R1, TBC1D10C, TECRL, TEX12, TGM3, TIFA, TMEM121, TMEM191B, TMEM213, TMPRSS7,
TNFSF4, TPTE, TRIM29, TRIM56, TSPAN19, TUBB1, UBE2R2, USP28, VNN2, VTCN1, VXN, WFDC1, XCL2, YIPF4, ZKSCAN7, ZNF233, ZNF436, ZNF480

Silenced gene: PHOSPHO2
